PS2APP Astrocyte Transgenic 7 months GSE75431
Mus musculus, Enrichr library RNA-Seq Disease Gene and Drug Signatures from GEO

Study: GSE75431
Set type: genes differentially expressed between conditions of a GEO RNA-seq study
Resource: http://www.ncbi.nlm.nih.gov/geo/

Up-regulated or higher (498):
Bltp1, 5031439G07Rik, 5830417I10Rik, A2m, Aak1, Abca2, Abhd2, Ablim2, Abr, AC149090, AC152063, AC182748, Acap2, Acin1, Acsbg1, Actb, Actn4, Adam11, Add1, Adgrb1, Adgrl1, Agrn, Aifm3, Akap13, Akap6,
Akap8, Aldoc, Anapc5, Ank2, Ank3, Ankhd1, Ankrd11, Anks1b, Ap3d1, Aplp1, Apoe, App, Arhgap23, Arhgap32, Arhgap35, Arhgap39, Arhgef1, Arhgef10, Arhgef4, Arpp21, Aspg, Atp13a4, Atp13a5, Atp1a3, Atp1b2,
Atp2b2, Atp6v0a1, Atxn2l, Aup1, Auts2, AW822252, BC037034, Bcan, Bcas1, Bcl6, Bcr, Bdp1, Bicd2, Bin1, Bptf, Brd4, Brd9, Bsn, C4b, Cacna1a, Cacna1e, Cacng7, Calb1, Camk2a, Camk2b,
Camk2g, Camta2, Caskin1, Ccdc88c, Ccnl2, Ccnt2, Cd81, Cdc42bpa, Cdr1, Celf3, Celf4, Celsr2, Celsr3, Cep250, Chd3, Chd6, Chd9, Cit, Ciz1, Clasrp, Clcn2, Clk1, Clu, Cntn1, Cntn2,
Col11a2, Col27a1, Comt, Cpe, Crebbp, Csf1, Csf3r, Csmd3, Csrp1, Cst3, Ctsb, Ctsd, Cttnbp2, Cuedc1, Nopchap1, Ferry3, Daam2, Ddhd1, Ddx46, Ddx5, Dgkz, Dlg2, Dlg4, Dlg5, Dlgap4,
Dnm1, Dnm3, Dnmt3a, Dock10, Dock3, Dock4, Dock9, Dot1l, Dpysl2, Dst, Dtx3, Dync1h1, Eef1a1, Efr3b, Eif3a, Eif4g3, Elmo1, Enpp2, Ep300, Epb41l1, Epb41l2, Eps15l1, Erbin, Erc1, Erc2,
Erdr1x, Ewsr1, Fam193a, Fam193b, Washc2, Fam229b, Fam53b, Farp1, Fbrsl1, Fhip2b, Flnb, Fmn2, Fnbp1, Fndc5, Frmd4a, Fry, Fth1, Fus, Fxyd1, Fyco1, Gab1, Gabbr1, Gdi1, Gfap, Gigyf2,
Git1, Gjc3, GM10717, GM10718, GM10719, GM10721, GM10722, GM10800, GM10801, GM11168, Gm13722, Hectd4, Gm17131, Mtrnr2l7, Gm21244, Gm38356, Gm42857, Gm42927, Gm45038, Gnao1, Golga4, Golgb1, Gon4l, Gpam, Gpatch8,
Gpr108, Gramd1a, Gria1, Gria2, Grik5, Grin1, Grin2b, Grin2c, Grina, Hif3a, Hip1, Hipk2, Hivep2, Hivep3, Hsf1, Hsp90b1, Hspa8, Htt, Huwe1, Inf2, Itih3, Itpr1, Itsn1, Itsn2, Ivd,
Jmjd1c, Kalrn, Kat2a, Kcna6, Kcnq2, Kcnt1, Kif1a, Kif21b, Kif5a, Kifc2, Klhl17, Kmt2a, Kmt2b, Kmt2c, Kmt2d, Kmt2e, Kndc1, Leng8, Aatk, Lrig1, Lrp1, Lrrc7, Lrrc8a, Ltbp3, Macf1,
Maged1, Man2a2, Map1a, Map1b, Map4, Map7, Mapk8ip3, Mapre3, Mark2, Mast2, Mast4, Mbnl2, Mbp, Mdn1, Med13l, Mef2a, Mef2d, Mertk, Mical2, Mical3, Mink1, Mllt6, Mobp, Mprip, Mroh1,
Mrtfb, mt-Atp6, mt-Co1, mt-Co2, mt-Co3, mt-Cytb, mt-Nd1, mt-Nd2, mt-Nd3, mt-Nd4, mt-Nd4l, mt-Nd5, mt-Nd6, Mtcl3, Mtor, Mtss2, Mvb12b, Mycbp2, Myo10, Myo18a, Myo5a, Myo9b, Myrf, Nav1, Nav2,
Nav3, Nbea, Ncam1, Ncoa6, Ncor2, Ndrg2, Nfasc, Nfat5, Nfix, Nhsl1, Nisch, Nktr, Npas2, Nrbp2, Nrxn2, Nrxn3, Nsmf, Ntrk3, Ntsr2, Numa1, Nup214, Nwd1, Osmr, Pacs2, Pak1,
Pak2, Papola, Pclo, Pecam1, Pex5l, Pfkp, Phc1, Phf21a, Phkg1, Phldb1, Pign, Gpi1, Pik3c2b, Pitpnm2, Pkd1, Plcg1, Plp1, Plxna2, Plxnb1, Plxnb3, Ppip5k1, Ppp1r12b, Ppp1r16b, Ppp1r9a, Ppp2r5a,
Ppp6r3, Prodh, Prpf40b, Prrc2a, Prrc2b, Prrt2, Ptgds, Ptpn23, Ptprd, Ptprn, Ptprs, Ptprt, Pxdn, R3hdm1, R3hdm2, Rab3gap1, Ralgds, Rapgef3, Rapgef4, Rasgrf1, Rbfox2, Rbm5, Rere, Rgl1, Rhot2,
Rnf213, Rock2, RP23-296K6, Rreb1, Rsrp1, Rtn4, Ryr2, Ryr3, Safb2, Sbno2, Scn8a, Serpina3n, Sfpq, Sfswap, Shank1, Sik3, Sipa1l1, Sirpa, Sirt2, Skic2, Slc20a1, Slc24a2, Slc25a23, Slc38a3, Slc38a6,
Slc39a14, Slc6a1, Slc6a6, Slc7a10, Sltm, Slx1b, Smarca2, Smarca4, Smarcc2, Smg1, Snap25, Snapc4, Snrnp70, Son, Sorbs2, Sorbs3, Sorcs2, Spaca6, Sparcl1, Spen, Spock2, Sptan1, Sptbn1, Sptbn2, Srcap,
Srcin1, Srek1, Srpk1, Srrm1, Srrm2, Srrt, Ssh2, Stard9, Stat2, Stat3, Ston2, Stox2, Sympk, Syne1, Syne2, Syngap1, Synj1, Szt2, Tanc2, Tcirg1, Tecr, Tet2, Thtpa, Thy1, Tjp1,
Tmem63a, Tmem63b, Tmem72, Tmod2, Tnr, Tns1, Tns3, Trak1, Trank1, Trf, Trio, Trpm3, Trrap, Tsc2, Tspoap1, Ttyh3, Tulp4, Ubap2l, Ube3a, Ubr4, Ubr5, Unc13a, Unc79, Unc80, Usp24,
Usp53, Usp54, Wasf3, Wdfy3, Wdr31, Wnk1, Wnk2, Wwc1, Ylpm1, Zc3h13, Zcchc24, Zeb2, Zfhx2, Zfp142, Zfp335, Zfp512b, Zfp521, Zhx3, Zmiz1, Zmynd8, Zfp462, Zfp523, Zswim8

Down-regulated or lower (498):
Czib, Shisal1, 2610005L07Rik, Resf1, Dnaaf9, 5730480H06Rik, Trmt9b, Elapor2, 9930111J21Rik2, Abhd18, Acadsb, Adamts16, Adamts9, Adcy8, Adcyap1r1, Adgrb3, Adgrg1, Adgrv1, Adhfe1, Agl, Ago4, Ahnak, AI464131, Akap11, Akap9,
Akt2, Akt3, Alcam, Aldh7a1, Alms1, Alox8, Amn1, Amy1, Anapc16, Aox1, Apc, Aqp11, Aqp4, Arfgef1, Arhgap42, Arhgap5, Arhgef10l, Arhgef17, Asap2, Ate1, Atf7, Atp11c, Atp1a2, Atp6v0e, Atrx,
Axin2, Baz2b, Bbs2, Bhlhe41, Bmal1, Btg1, Cadm1, Cadm2, Camsap1, Caps2, Ca5b, Carf, Carmil1, Cbx3, Cbx5, Cc2d2a, Ccdc171, Ccdc174, Ccdc190, Ccdc34, Ccdc80, Ccnl1, Ccnt1, Cd164, Cd99l2,
Cecr2, Celsr1, Cenpc1, Cep112, Cep57, Cep95, Cert1, Ces2b, Ces5a, Cfap44, Chd2, Chst2, Churc1, Ckb, Clmn, Cmya5, Col4a5, Cop1, Cox10, Cpeb4, Cpt1a, Crlf3, Cspp1, Ctso, Cwf19l2,
Cyp51, D130007C19Rik, Macir, Zfp267, Katnip, Daam1, Dab1, Dbp, Dclk1, Dcph1, Dcun1d4, Dennd1b, Dennd2a, Dgkb, Dhcr24, Dhdh, Dio2, Dkk3, Dmd, Dnah6, Dnah7b, Dnaja1, Dpy19l3, Drp2, Dtna,
Dusp1, Dync2h1, Ednrb, Eea1, Eif5, Emp2, Epb41l5, Ephb1, Eps15, Erlin2, Etaa1, Etfdh, Eya1, Fabp5, Fads1, Fam133b, Fam184b, Fam20a, Fat1, Fat3, Fat4, Fbxl20, Fbxo30, Fbxw2, Fdft1,
Fgd6, Fgfr3, Fjx1, Fktn, Fmnl2, Fmo1, Foxo1, Frs2, Fryl, Ftsj3, Fubp1, Fut9, Gabrb1, Gca, Gcc2, Ghr, Gja1, Glrx2, Glyctk, Glyr1, Gm10600, Gm13301, Gm13302, Gm17132, Gm18290,
Gm20589, Gm21092, Gm2163, GM21750, GM21833, GM21897, GM21962, Gm26992, Gm28036, Gm29216, Gm37102, Gm42669, Gm42718, Gm42785, Gm43498, Gm43517, Gm43960, Gm4631, Gm5859, Gm6483, Gm9964, Gmip, Gmps, Gna13, Golga1,
Gpc5, Gpc6, Gphn, Gpm6b, Gpr37l1, Gprc5b, Greb1, Grin3a, Grm3, Gucy2e, Hadhb, Haus8, Hmgcr, Hnrnpu, Hook3, Hspa4l, Hypk, Ica1l, Igf1r, Igfbp5, Igsf8, Ilf2, Insig1, Ipmk, Irak2,
Isca1, Itch, Itpr2, Jade1, Jade2, Jpt2, Kat6a, Kbtbd11, Kcna2, Kcnh7, Kcnk1, Kctd18, Kctd6, Kdm4c, Kdm5b, Kif3b, Klf12, Klf7, Klhl32, Ktn1, Lama2, Lama3, Larp4b, Lars2, Las1l,
Ldlr, Lgr4, Lhfpl2, Lrba, Lrp4, Lsamp, Luc7l2, Lurap1, Magi3, Map3k2, Mapre1, Matr3, Mbd5, Mbtps2, Mccc1, Mdm4, Me3, Mfap1a, Mfge8, Mga, Mgat5, Mkln1, Mmachc, Mmp14, Mns1,
Morf4l1, Mrpl48, Msi2, Msmo1, Mtx3, Mvp, Myoc, N4bp2, N4bp2l2, Nat8f1, Natd1, Ncan, Ncbp3, Nckap5, Ndufs1, Nectin3, Nedd4, Negr1, Nfia, Nfib, Nid2, Nipbl, Nme7, Nol4, Notch1,
Npas3, Npc1, Nr1d1, Nrcam, Nrp2, Nrxn1, Nucleolin, Ogt, Orc3, Padi2, Pafah1b1, Paqr7, Paqr8, Pard3b, Pax6, Pbx1, Pcdh10, Pcdh17, Pcdhga8, Pcdhgb7, Pcf11, Pcmtd1, Pdgfrb, Pdk4, Pds5a,
Pgap1, Phip, Phyh, Pias4, Pla2g7, Plpbp, Plpp3, Pm20d1, Pnn, Pnp, Polr3f, Pon2, Pou3f3, Ppargc1a, Ppm1k, Ppp1cb, Prex1, Prex2, Psd3, Ptp4a1, Ptprm, Ptprz1, Rab14, Ranbp3l, Rasa2,
Rbm25, Rbm4b, Reck, Rftn2, Rfx3, Rfx4, Rif1, Rint1, Rlf, Zfp26, Rnf169, Rnf20, Rnpc3, Rorb, Rsbn1l, S1pr1, Saa3, Sash1, Scaper, Scarb2, Scd2, Scg3, Scrn1, Sec23ip, Sec63,
Sel1l, Sema4b, Sema6a, Setbp1, Setd6, Setd7, Sf3b1, Sfrp1, Sgcb, Sgip1, Shisa9, Slc15a2, Slc1a2, Slc1a3, Slc25a36, Slc27a1, Slc2a1, Slc30a10, Slc35d1, Slc4a1ap, Slc4a4, Slc7a11, Slc7a2, Slc8b1, Slco1c1,
Slfn9, Slitrk2, Smc3, Smc5, Smc6, Snapc3, Snrpc, Sox11, Sox6, Spag9, Spopl, Spry2, Ssbp2, St6galnac5, Strbp, Stxbp4, Sun2, Suz12, Sycp2, Tank, Tax1bp1, Tbl1x, Tcf25, Tead1, Terf1,
Tet1, Tex9, Tia1, Timp3, Tjp2, Tlr3, Tmcc1, Tmed5, Tmem209, Tmem243, Tmem245, Tnc, Tnfaip8, Tnfrsf19, Tob1, Top2b, Tprkb, Tra2a, Trib2, Tril, Trp53bp2, Trpm7, Trps1, Tsc22d1, Tsc22d3,
Tsn, Tspan7, Ttyh1, Tulp1, Tut4, U2surp, Ube2d3, Ube2l6, Upf3b, Utp14b, Utrn, Uty, Vcam1, Vegfa, Vps13d, Vps29, Vps54, Wars2, Washc3, Wscd1, Xiap, Yipf6, Ythdc1, Ythdf3, Zbed6,
Zbtb1, Zbtb20, Zbtb26, Zbtb37, Zc3h11a, Zfc3h1, Zfhx4, Zfp101, Zfp160, Zfp207, Zfp280d, Zfp329, Zfp354c, Zfp398, Zfp407, Zfp451, Zfp626, Zfp780b, Zfp870, Zfp882, Zfp964, Zic4, Zkscan1
